Set: troglitazone DB00197 rat GSE21329 sample 2833
Species: Rattus norvegicus
Database: Enrichr library Drug Perturbations from GEO
Study: GSE21329
Set type: genes differentially expressed after treatment with a drug or compound
Resource: http://www.ncbi.nlm.nih.gov/geo/

Up-regulated or higher (408):
Aadat, Aass, Abcb11, Abcd3, Abhd14b, Acaa1b, Acaa2, Acadm, Acadsb, Aco2, Acot12, Acot4, Acox1, Acsl1, Acsm2, Acss2, Acta1, Actb, Actg1, Ada, Adh1c, Adh5, Adhfe1, Adk, Agt,
Ahcy, Ak2, Akr1c14, Akr1e2, Alas1, Aldh1a1, Aldh1a7, Aldh1l1, Aldh3a2, Aldh7a1, Aldh9a1, Aldoa, Amacr, Aox1, Apoa2, Apoa5, Apob, Apoh, Arf1, As3mt, Asl, Ass1, Atf4, Atl2, Atp1b1,
Atp5f1b, Auh, Azgp1, Bckdhb, Bnip3, Btf3, Btg1, Btg2, C3, C4a, Calr, Cat, Cct4, Cd14, Cd36, Ces1c, Ces1d, Ces2c, Cfi, Chchd10, Ckm, Clpx, Clta, Clu, Cmbl,
Copz1, Cox4i1, Cpn1, Cps1, Cpt1a, Crat, Crp, Ctnnb1, Ctsa, Ctsd, Ctsl, Ctss, Cyb5a, Cyc1, Cyp1a2, Cyp27a1, Cyp2a1, Cyp2b2, Cyp2b3, Cyp2c6, Cyp2d1, Cyp2d2, Cyp2d3, Cyp2e1, Cyp2j3,
Cyp2j4, Cyp3a18, Cyp3a2, Cyp3a23-3a1, Cyp3a9, Cyp4a1, Cyp4a3, Cyp4f4, Cyp51, Cyp7a1, Cyp8b1, Dap, Ddah1, Ddx3x, Ddx5, Ddx6, Decr1, Decr2, Degs1, Dhcr24, Dlst, Dmgdh, Dnaja1, Dnaja2, Dsp,
Ebp, Ech1, Eci1, Edem1, Eef1a1, Eef1g, Eef2, Egr1, Ehhadh, Eif3e, Eif4ebp3, Eif5, Eno1, Enpp3, Ephx1, Ephx2, Errfi1, Esd, Etfa, F5, Fam120a, Fau, Fbxo3, Fcgr2b, Fcgrt,
Fdps, Fetub, Fga, Fgb, Fh, Fmo1, Fmo3, Ftcd, G0s2, G6pc1, Gabarapl1, Gadd45b, Gapdh, Gcdh, Gcsh, Gda, Gjb1, Gls2, Glud1, Glul, Gnmt, Got1, Gpd1, Gpt, Gpx4,
Gstk1, Gstm2, Gstt3, Gys2, HIST1H2BH, Hacl1, Hadhb, Hal, HBA1, Hbb-b1, Herpud1, Hibadh, Hmgcr, Hmgcs1, Hmgcs2, Hnrnpab, Hnrnpc, Hpd, Hprt1, Hrg, Hsd11b1, Hsd17b11, Hsd17b12, Hsd17b4, Hsp90aa1,
Hsp90ab1, Hspa8, Hspb1, Hspd1, Hspe1, Hsph1, Id2, Idh2, Idh3b, Idi1, Ifi27, Igfbp1, Inmt, Insig1, Insig2, Itih3, Itih4, Ivd, Kdelr2, Klkb1, Kng2, Krt13, Krt4, Lamp2, Lbp,
Hbbl1, Eef1a1l2, Palld, Kyat3, LOC100363838, LOC100912222, Hba-a3, Serpina3l, Rpl37a-ps12, LOC680367, Hbb-bt, Lonp2, Loricrin, Lrrc58, Map1lc3b, Map2k3, Map3k12, Mat1a, Mdh1, Mfsd2a, Mocs2, Mro, Msmo1, mt-Nd1, mt-Nd3,
Mt1a, Mt2, Mtarc1, Mthfd1, Mtss1, Myh8, Myl1, Myl11, Myl12a, Naca, Nbr1, Nedd4, Oat, Ociad1, Odc1, Ogdh, Pabpc1, Pah, Pbld1, Pcca, Pccb, Pck1, Pdhb, Pdk4, Pex11a,
Pgrmc1, Phyh, Pigr, Plg, Plin2, Pnp, Pnpla7, Pomp, Por, Ppia, Ppp1ca, Ppp2ca, Prdx5, Prdx6, Prkaa2, Prodh1, Psma6, Ptges3, Ptp4a1, Pttg1ip, Pxmp2, Pzp2, Rab14, Rab1a, Rack1,
Rdh16, Retreg1, Retsat, Rab5if, Bkgd, Rnase4, Rpl12, Rpl15, Rpl17, Rpl18, Rpl18a, Rpl23, Rpl27, Rpl27a, Rpl28, Rpl29, Rpl3, Rpl32, Rpl35, Rpl4, Rpl5, Rpl6, Rpl7, Rpl7a, Rpl8,
Rpl9, Rplp0, Rplp1, Rps10, Rps12, Rps14, Rps15a, Rps18, Rps2, Rps23, Rps24, Rps27, Rps27a, Rps28, Rps29, Rps3a, Rps4x, Rps5, Rps6, Rps7, Rps8, Rps9, RT1-A3, Sar1b, Sc5d,
Sdc4, Sdha, Sds, Selenbp1, Serpina3n, Serping1, Slc10a1, Slc25a20, Slc25a22, Slc25a3, Slc25a5, Slc26a1, Slc27a2, Slc27a5, Slc2a2, Slc38a2, Slc38a4, Slc6a13, SLCO1A2, Slpi, Smim14, Sord, SPINK3, Spink1, Spp2, Suclg1,
Suclg2, Sult1a1, Sult2a2, Sult2a6, Tat, Tcp1, Tecr, Tm4sf4, Tm7sf2, Tm9sf2, Tmbim6, Tmem176a, Tmem176b, Tmt1a, Tnnc2, Tnni2, Tprg1l, Ubb, Ubc, Ube2d3, Ugp2, Ugt1a7c, Ugt2b1, Uox, Upb1,
Uqcr10, Vapa, Vcp, Vdac2, Ywhag, Zfp354a, Zfp36l1

Down-regulated or lower (192):
Serpina3m, Alb, Cdo1, Rpp21, Prodh2, Plbd1, Prdx4, Selenok, Akr1c12, Gbe1, Atp5f1c, Atp5pf, Rpl11, LOC501038, Gamt, Hsd3b5, Pygl, Apoa4, Cfb, Mbl1, Ndufa2, Coq8a, Bst2, Atp5mc1, Gulo,
Cyp2c13, C9, Cyp4f1, Pigp, Hes6, Afm, Kynu, C1s, Amy1, Ahsg, Aadac, Hsd17b6, Ca3, Gsta5, Cox7c, Comt, Apom, Gchfr, Atp5mg, Scd, Apoc3, Fabp1, Pdia3, Fahd1, Rup2,
Ctsc, Gstz1, Uqcrq, Atp5f1e, Tsc22d1, Cyp2c22, Cavin3, Ei24, Fn1, Tmsb4x, Ethe1, Ttr, Ddt, LOC100360056, Calm2, C8b, Pdia4, Avpr1a, Rpl38, Ndufb1, Acsl5, Bsg, Atp5mf, Thrsp, Ndufa11,
Ndufc1, Mbl2, Apoa1, Ugt2b15, Mgmt, Aqp9, Ndufv2, Srd5a1, Rarres2, Cox6c, Fth1, Serpina6, Cox6a1, Serpinf1, Atp5pb, Ndufa1, Hamp, Tmem205, Fgg, Rps2-ps42, Sec61b, Serpina1, Cyp2c11, Hpx, mt-Nd2,
Lipc, Hp, Tf, Igf1, P4hb, Aqp8, LOC257642, Ubd, Cxcl12, F2, Rida, Gstt2, C8h11orf71, Dbi, Hmgb1, Rpl10, Uqcrb, Hsd17b2, Cd74, Ndufa7, Khk, Ldha, Slc2a5, mt-Co1, Vtn,
Elovl5, Pebp1, Sod1, Pemt, Ifi27l2a, Prdx1, Rbp1, Carhsp1, Txn1, Atf5, Tpi1, Spcs3, Cox7b, Amy2a3, Mup4l1, Mpc1, Rps17, Cycs, Arg1, Gckr, Lypla1, Apcs, Igfals, Tkfc, mt-Co2,
Dpt, Cth, St6gal1, Vkorc1, Cyp2a2, Srebf1, Maob, Obp3, Bhmt, Etfb, Cd81, Mgst1, G6pd, Coxfa4, A1I3, Tdo2, Atox1, Rgn, Fasn, LOC100363662, Rpl41, Hao2, Rpl19, Podn, Apoc1,
Rps19, Ftl1, Pfn1, Gpx1, Gc, Cyp2c7, Serpina4, Rcan1, Orm1, Elob, Idh1, Ambp, H2az1, Pklr, Arln, Ndufa6, Sult1e1
